GSE125856 Mediastinal-vs-Subcut Hs Adipose
Homo sapiens, Enrichr library Diabetes Perturbations GEO 2022

Study: GSE125856
Set type: genes differentially expressed in disease samples or models against controls
Resource: https://appyters.maayanlab.cloud/#/Gene_Expression_T2D_Signatures

Up-regulated or higher (125):
- ABCC8 (ATP binding cassette subfamily C member 8)
- ACTA2 (actin alpha 2, smooth muscle)
- ACTG2 (actin gamma 2, smooth muscle)
- AMPD1 (adenosine monophosphate deaminase 1)
- ASB2 (ankyrin repeat and SOCS box containing 2)
- BCL11B (BCL11 transcription factor B)
- BFSP2 (beaded filament structural protein 2)
- BLK (BLK proto-oncogene, Src family tyrosine kinase)
- BRSK1 (BR serine/threonine kinase 1)
- C7 (complement C7)
- CAMP (cathelicidin antimicrobial peptide)
- CARD11 (caspase recruitment domain family member 11)
- CARMIL2 (capping protein regulator and myosin 1 linker 2)
- CCL21 (C-C motif chemokine ligand 21)
- CD19 (CD19 molecule)
- CD1A (CD1a molecule)
- CD1B (CD1b molecule)
- CD1E (CD1e molecule)
- CD2 (CD2 molecule)
- CD3D (CD3 delta subunit of T-cell receptor complex)
- CD3E (CD3 epsilon subunit of T-cell receptor complex)
- CD5L (CD5 molecule like)
- CD79A (CD79a molecule)
- CD8A (CD8 subunit alpha)
- CD8B (CD8 subunit beta)
- CKMT1A (creatine kinase, mitochondrial 1A)
- CKMT1B (creatine kinase, mitochondrial 1B)
- CNN1 (calponin 1)
- CNTN4 (contactin 4)
- CXCR5 (C-X-C motif chemokine receptor 5)
- DAB1 (DAB adaptor protein 1)
- DEFA1 (defensin alpha 1)
- DEFA1B (defensin alpha 1B)
- DEFA3 (defensin alpha 3)
- DEFA4 (defensin alpha 4)
- DES (desmin)
- DNTT (DNA nucleotidylexotransferase)
- DSP (desmoplakin)
- EDAR (ectodysplasin A receptor)
- EPPK1 (epiplakin 1)
- FBXO2 (F-box protein 2)
- FOXC2 (forkhead box C2)
- FOXD1 (forkhead box D1)
- GATA4 (GATA binding protein 4)
- GPA33 (glycoprotein A33)
- GPR15 (G protein-coupled receptor 15)
- GPR174 (G protein-coupled receptor 174)
- GRIA2 (glutamate ionotropic receptor AMPA type subunit 2)
- HMGCS2 (3-hydroxy-3-methylglutaryl-CoA synthase 2)
- HSF5 (heat shock transcription factor 5)
- HSPB3 (heat shock protein family B (small) member 3)
- IGLL5 (immunoglobulin lambda like polypeptide 5)
- ITGA8 (integrin subunit alpha 8)
- ITLN1 (intelectin 1)
- JCHAIN (joining chain of multimeric IgA and IgM)
- KCNH2 (potassium voltage-gated channel subfamily H member 2)
- KCNH8 (potassium voltage-gated channel subfamily H member 8)
- KLRC4 (killer cell lectin like receptor C4)
- KLRG2 (killer cell lectin like receptor G2)
- KRT17 (keratin 17)
- LCK (LCK proto-oncogene, Src family tyrosine kinase)
- LCN2 (lipocalin 2)
- LCNL1 (lipocalin like 1)
- LEF1 (lymphoid enhancer binding factor 1)
- LTA (lymphotoxin alpha)
- LTB (lymphotoxin beta)
- MAL (mal, T cell differentiation protein (MAL blood group))
- MAPK4 (mitogen-activated protein kinase 4)
- MCHR1 (melanin concentrating hormone receptor 1)
- MMRN1 (multimerin 1)
- MPO (myeloperoxidase)
- MS4A1 (membrane spanning 4-domains A1)
- MYCN (MYCN proto-oncogene, bHLH transcription factor)
- MYH11 (myosin heavy chain 11)
- MYOCD (myocardin)
- MYT1 (myelin transcription factor 1)
- NCR3 (natural cytotoxicity triggering receptor 3)
- NDST3 (N-deacetylase and N-sulfotransferase 3)
- NPPC (natriuretic peptide C)
- NTS (neurotensin)
- OR2I1 (olfactory receptor family 2 subfamily I member 1 (gene/pseudogene))
- OTC (ornithine transcarbamylase)
- OXCT2 (3-oxoacid CoA-transferase 2)
- P2RX5 (purinergic receptor P2X 5)
- P2RY10 (P2Y receptor family member 10)
- PCSK6 (proprotein convertase subtilisin/kexin type 6)
- PKHD1L1 (PKHD1 like 1)
- PNOC (prepronociceptin)
- PROX1 (prospero homeobox 1)
- PRTN3 (proteinase 3)
- PTGDS (prostaglandin D2 synthase)
- PTPRCAP (protein tyrosine phosphatase receptor type C associated protein)
- RAMP1 (receptor activity modifying protein 1)
- RELN (reelin)
- RIMBP3B (RIMS binding protein 3B)
- SCEL (sciellin)
- SERPINB7 (serpin family B member 7)
- SGCA (sarcoglycan alpha)
- SH2D1A (SH2 domain containing 1A)
- SIRPG (signal regulatory protein gamma)
- SLAMF1 (signaling lymphocytic activation molecule family member 1)
- SLC16A9 (solute carrier family 16 member 9)
- SLC27A6 (solute carrier family 27 member 6)
- SLN (sarcolipin)
- SPIC (Spi-C transcription factor)
- SPRR2F (small proline rich protein 2F)
- SSTR3 (somatostatin receptor 3)
- STAB2 (stabilin 2)
- STAP1 (signal transducing adaptor family member 1)
- SUSD4 (sushi domain containing 4)
- TENM2 (teneurin transmembrane protein 2)
- TFF3 (trefoil factor 3)
- THEMIS (thymocyte selection associated)
- TIMD4 (T cell immunoglobulin and mucin domain containing 4)
- TNFSF12-TNFSF13 (TNFSF12-TNFSF13 readthrough)
- TRAT1 (T cell receptor associated transmembrane adaptor 1)
- TTC24 (tetratricopeptide repeat domain 24)
- UBD (ubiquitin like modifier D)
- UCP1 (uncoupling protein 1)
- USH1C (USH1 protein network component harmonin)
- VPREB3 (V-set pre-B cell surrogate light chain 3)
- WFDC2 (WAP four-disulfide core domain 2)
- WNK2 (WNK lysine deficient protein kinase 2)
- WNT5A (Wnt family member 5A)
- ZAP70 (zeta chain of T cell receptor associated protein kinase 70)
